Organism: Homo sapiens
Source: Harmonizome dataset LINCS L1000 CMAP CRISPR Knockout Consensus Signatures
Set type: gene perturbation
Association: gene-gene associations by differential expression of gene A following perturbation of gene B
Measurement: gene expression by L1000 assay

Increased expression (250):
SPRED2, FABP7, SLC5A6, GNAS, PEG3, ZIC1, F3, PADI2, CHI3L1, SSBP2, PROM1, PEG10, SCGB2A1, CRABP2, HSPB1, CXCL12, SLC26A2, KRT19, SPRY2, FCGBP, TPM4, RUBCNL, LYN, LCP1, SDC2,
MEN1, FOLR1, POSTN, EMX2, PNMA2, RFTN1, SERPINA3, GABRP, CRABP1, FAM107A, KLF9, TUBB2B, ALB, CYB5R2, CEMIP, BHLHE41, CRYAB, DOK5, EDN3, MBOAT7, GAP43, TSPYL5, RETREG1, BEX4, PCSK1N,
MAB21L1, KRT7, MS4A12, NDRG2, STMN2, FIS1, PECR, TXLNA, POLR2I, KLF6, ADAT1, RCAN1, PMP2, CLCA4, SERPINA5, SLC43A3, BEX1, EMP1, PLP1, PITX3, HLA-DQA1, APH1A, CLDN8, SGCE, AKIRIN1,
CTSZ, NFATC3, AP1S1, PNMA8A, NEBL, SOX10, BAX, DYNLL1, KRT23, PPP1R9A, ATP1B2, CA4, SLC17A5, CRK, TIMP3, GFAP, IFIT1, CD1E, HIP1, DPP6, CPM, PDE8B, ATF3, ANGPT1, TNNC1,
SCN3A, CHI3L2, SNAP25, MGP, NT5E, AZIN1, CEACAM1, PHLDA1, SORBS2, EYA2, MUC16, FHL1, DDX11, SRPX2, SSR3, PON3, ACOX2, B4GALT6, PLIN3, IRX5, VTCN1, PLLP, ARID4A, NFASC, NCAM1,
CDC20, GLUL, ZC2HC1A, MAGT1, CLIC5, PTPRO, MME, PCP4, NELL1, FAR2, SOX11, INAVA, ARPC1B, NRIP3, XPO7, PCOLCE2, TFPT, FGF1, PCSK1, PLEKHB1, IGFBP5, PLK1, PLAUR, ISG15, MX1,
ITM2C, DHRS3, CD1B, HCRTR1, SCGB1D2, BMP7, GDPD5, ITGA4, NKX2-1, GATM, AQP8, INSR, GAMT, SV2A, CAMK2B, NPIPB3, PTK2B, MOXD1, SINHCAF, APOC2, AZGP1, PBX3, FOXG1, TREM1, FMO2,
CAPNS1, GCG, ELOVL2, ALDH5A1, OPHN1, TMEM255A, ABHD2, SYNE3, ALOX5AP, MMP7, CNIH3, A2M, THBS2, S100B, OXTR, COL4A3, RGCC, PCDH9, CMTM6, IFRD2, TIMM17B, MEOX2, GTPBP8, CHGB, RAB5C,
TAGLN3, MCF2L, LTF, PCYOX1, RAB11FIP1, RGS17, SCNN1B, MT3, OGFOD1, IFI44L, C3, GRIA2, NES, ADH1B, MRPS18A, ARMCX1, WEE1, BSPRY, ADORA2B, RHOBTB3, MYBL2, ANK3, CYP4B1, SLN, TAGLN2,
DPYSL2, ADGRL2, CNR1, ZNF652, PRMT1, DLST, ATP1A2, LGALS13, OLFML3, THBS4, PIK3C3, GAS2, MRPL23, HIPK3, MGLL, GUSBP3, ADD3, KLHDC3, LAPTM5, CAMTA1, RIOK3, ROPN1B, GNA13, APOA2, LRRFIP1

Decreased expression (249):
DNAJA3, GJA1, CHAC1, KRT17, SFN, NTS, ALDH1A1, SPRR2B, NUDT9, SERPINE2, TSPAN8, HS2ST1, ABCC1, GZMA, AKR1B10, VCAM1, SLC6A8, S100A12, COL5A2, ADO, BASP1, GZMK, KRT6A, PPP3CA, CXCL13,
TNFAIP2, PKP1, S100A9, TYMP, PI3, KRT16, IDO1, SOX9, DSG3, GATA6, ARL4A, OSBPL10, MET, SERPINB5, CXCL11, KRT14, CAV2, NMU, CPS1, SRGN, VWF, SLC7A8, CXCL10, TPSAB1, ANXA3,
NOTCH2, LYPD3, ACP3, PRF1, RASIP1, SPRR1A, ADIRF, PLBD1, ABCC4, VEGFC, LUC7L3, CXCL9, CRCT1, TOX3, RALB, CEACAM6, GATA2, SOCS1, CCL8, ANKMY2, IL32, SIDT2, WDR44, CST7, PAWR,
SERPINB3, APOL1, SERPINB4, TSPAN13, POF1B, LEF1, NXN, FBLN1, GPX2, UPF3B, KRT1, RIN2, SPRR1B, SULT1C2, CHN1, CD36, HEPH, LSM5, AKR1C3, HCP5, PDLIM1, PMP22, TMEM106B, EZR, GOLM1,
DYSF, NFE2L3, COL7A1, CSF2RB, COL5A1, MYRF, ODC1, DLX2, KRT6B, PRSS3, NADK, USP48, NBL1, GBP1, WWC3, JCHAIN, XCL1, PLCB3, VNN1, CDK5RAP3, PPL, PDZK1IP1, CD55, TBX3, CAV1,
CDH17, GZMB, TMEM165, PNISR, IGHMBP2, CDCA4, DAAM2, KLRK1, HIC2, RUNX3, CLDN1, REG1A, MAGEA3, C1QB, RABEP2, KLK11, BGN, TNFSF10, CHMP6, MAF, TFF3, ZFC3H1, FBXO11, RARRES2, CPA3,
TGM1, CLCA2, G0S2, TLE4, AGR2, TARP, SAP30, KLRB1, S100A8, CLEC2B, GM2A, HLA-DPA1, CCL5, CFD, SELE, MFAP4, RCOR1, NAV3, CLCN3, RBM6, HSD17B4, HIP1R, MYO1D, PDE4D, CDK13,
MTCL1, FKBP11, CBR4, UCKL1, SIK1, AFF1, CCL2, PRKCZ, ACACA, RGS2, FABP4, DEFA5, ITK, WNT5A, STAB1, CCL19, EPHA2, DYNLT1, LGALS2, ARG1, ADARB1, TM4SF1, FLRT2, PRDX2, BMI1,
MAFB, GZMH, DEFB4A, DMBT1, BAMBI, ZNF267, DSG1, F2RL1, S100A7, LYZ, MICU2, DDAH1, TOB1, SMAD7, KLK10, EDRF1, SAR1B, SERPINB9, FZD5, HAUS3, GALNT7, BMP4, SLURP1, ANXA13, PIR,
PALM, CBX1, TJP2, PCSK5, UNC13B, GCH1, CLDN15, TNFSF4, CKS2, CCNL2, ACO2, PLA2G7, GALNT10, SLAMF7, PJA1, FCGR3B, AKR7A2, CXCL1, NKG7, COMP, RALGDS, AADAC, BTN3A3, BANK1

Set: DNASE1L3
deoxyribonuclease 1 like 3 (NCBI Entrez Gene Database, 1776)
Link: https://ncbi.nlm.nih.gov/gene/1776
